CPC009 MCF7 6H-trichostatin a-10.0
Homo sapiens, Enrichr library LINCS L1000 Chem Pert

Set type: genes differentially expressed after treatment with a drug or compound
Resource: https://clue.io/

Up-regulated or higher (176):
ABCC3, ABR, ACLY, ACOT9, ACTL7A, ADAM12, ADAM20, ADCYAP1, AHCYL2, AKAP17A, ALG12, AMDHD2, ANGPTL2, ANK2, ANKRA2, ANO10, APAF1, APBB2, APOE, AQP4, ARHGAP28, ARHGAP35, ARHGEF18, ARL4C, ASPH,
ATF7IP, ATP6V0A1, ATXN10, ATXN2L, AURKA, BAX, BCL6, BIRC2, BMAL1, BNIP3, BTN2A2, C2CD2L, C9orf40, CA12, CACNA1D, CACNA1F, CACYBP, CALCRL, CCDC144A, CCKBR, CCNA1, CCNA2, CD163, CD164, CD3E,
CD84, CDKL3, CDKN2A, CDKN2D, CFH, CHIT1, CHMP4A, CHRDL1, CHRNA2, CNPPD1, COL18A1, COL1A1, COLGALT2, COPS7B, COPS8, CPNE6, CREG1, CRH, CRISP1, CTNNA1, CXCR6, CYLD, CYP1A2, DAPK1, DBH,
DCLK1, DCTD, DDR1, DHRS12, DLGAP1, DNAH3, DNASE1L3, DPM2, DPT, DR1, DSG2, DST, DUSP22, ELP4, EN1, EN2, EPOR, ERBB3, ESR1, F10, FBXO24, FOSL2, FOXO4, FRS2, FUT1,
FXYD5, GADD45A, GHR, GNAI3, GRK6, GRN, GSK3A, GTF2H3, H2AX, HBS1L, HERC6, HFE, HMOX2, HOMER3, HSPH1, IGF1R, IGHM, IL17RC, ITFG1, ITPR2, KAT2B, KAZALD1, KAZN, KCNQ1, KIF18B,
KIR3DL1, LIN7A, MAP3K4, MELK, MPIG6B, MXI1, NOP14-AS1, NOTCH1, NPTN, NR3C1, NR3C2, NSG2, NUP188, OGFRL1, ORC1, PACSIN3, PAGR1, PDK3, PLPBP, PLS1, PODXL, PPIA, PPIG, PPP6R1, PRCP,
PROM1, PRPF18, PTK2B, RELB, SLC30A10, SLC38A6, SPIDR, SPPL2B, SQOR, SRPK3, TADA3, TAF9B, TBC1D9B, TCP11L1, TEDC2, TLL2, VCAM1, VWA7, XIST, ZNF586, ZNF821, ZSCAN32, ZWILCH, ZWINT, ZXDB,
ZXDC

Down-regulated or lower (164):
TMCO1, ELK4, HADHA, TAF11, DHX34, DIPK2B, BMP4, EYA2, RAB3GAP1, NRIP1, NOSIP, ARID4B, KRT8P12, JPT2, ABCF2, CISD1, AFF1, HFE, ZNF93, CROCC, ADGRG1, ACTR2, ATP2A3, CHM, FDFT1,
DSP, ZNHIT1, CLEC7A, FAM171A1, FERMT2, DNASE1L1, EDA, PCM1, USP14, GNG11, GPR161, DNTTIP2, ZNF232, ARAP2, PRDX6, FHL2, ZP2, NUSAP1, OXA1L, JMJD6, AIPL1, BAZ2A, RFX5, TSR3, TSPAN3,
DTX3, FAM32A, ENPP1, BAHD1, ATP2C1, STAT5B, HUNK, PUM2, CCL18, DMAC2L, CRB1, DBP, BAHCC1, CALM1, ZNF84, ZSCAN12, CDH3, CCHCR1, DAXX, ADD3, DLG1, DNAH17, CHD3, GLRX2, KBTBD2,
CDK5RAP3, CREB3L1, CACNA1I, APMAP, ZNRF4, DMP1, SMNDC1, SESN1, DNAJC4, POLR1HASP, B3GALT1, MNAT1, ATP6V0E1, DNAI2, TUBB6, AGK, AP1M2, HLA-DRA, GAPDH, AKAP13, GAL, CAPZA2, PDE4DIP, EIF5A, FBXO11,
AASDHPPT, VAV3, ZNF839, CSPG5, CGA, CD4, COL4A3, TRMT5, CYP2A7P1, ASMT, ZRSR2, HSDL2, EIF4B, ADSL, CASP3, ERAP1, LPGAT1, CMKLR1, DOCK6, ARHGAP32, HRC, ZSCAN16, NOC2L, RAC2, AAK1,
FGA, DMTF1, ADGRB1, MYO10, DICER1, CCNT2, CD3G, ATP5MG, CASP10, CNN3, TRAPPC6A, ZPBP, CBLB, C2, CES2, ALDOC, PRR15L, ZYX, GNAT1, ADAM12, ADCY2, GNPAT, WDR26, IGF2R, ARL6IP4,
ARL2BP, ASGR1, ARHGAP25, ALX3, CRHR2, ADAM11, METRN, ATP9A, CLIC3, FBLN2, TRIO, CDC14B, CTRL, CLCNKB
